# dlx4 00000000 mcfdash7 gof human gpl201 gse21657

Organism: Homo sapiens
Source: Enrichr library TF-LOF Expression from GEO
Set type: genes differentially expressed after knockdown, knockout, mutation or overexpression of the named gene
Resource: http://www.ncbi.nlm.nih.gov/geo/

Up-regulated or higher (366):
ABCA4, ACAT2, ACP6, ADPRH, AGO1, AKAP10, AKAP8, AMPD2, AP4E1, AP4S1, AQP3, ARFIP1, ATP6V0A1, ATXN3, AURKC, AVPR1B, BAX, BCL2L10, BFSP2, BRCC3, BTF3, CA1, CACNA1C, CANX, CAST,
CBL, CBR3, CCKAR, CCL23, CCN2, CCNB1IP1, CCNG1, CCNK, CD40, CD6, CDC23, CDC27, CDH15, CDKN3, CEACAM1, CEBPG, CEP70, CFAP20, CGGBP1, CHAT, CHST5, CIDEA, CINP, CKMT1A, CLCN5,
CLNS1A, CNN1, CNTN1, COIL, COL5A3, COPS2, COX15, CPNE3, CRYGA, CSDE1, CSF3, CSNK1A1, CSNK1G3, CSTF3, CTAG2, CTSE, CUL1, CX3CR1, CYB5R4, CYP2D6, CYP2J2, CYTIP, CYTL1, DAZAP2, DCLK1,
DENND2B, DNPEP, DPYS, DRD4, DTNB, DYNLT3, ECEL1, EDN2, EEF1A1, EFNA2, EIF3G, EIF3K, EML4, EP300, EPCIP, EPM2A, FABP5, FAM117A, FAT2, FBXW2, FDX1, FERRY3, FGF12, FOLR1, FOXL2,
FRS2, FSHB, FUT2, FXYD2, FZD2, GALR1, GAPDH, GATA2, GATM, GCDH, GDAP1, GEMIN4, GGA1, GH1, GNAZ, GNLY, GOLGA1, GPR176, GPR27, GPR35, GPSM2, GRIK4, GRIN2A, GRIN2B, GRK2,
GRM8, GTF2H3, GTF2IRD1, GTF3C3, GTF3C5, H2AX, H3-3B, HACL2, HEXIM1, HEY1, HLA-DRA, HLTF, HMGN2, HMOX1, HOMER1, HOXA11, HOXB7, HOXD12, HR, HSD17B4, HSD17B7, HSF2, ID3, IDS, IFNB1,
IGSF1, IL24, IL36G, IL7, INVS, ITGBL1, ITIH3, KCNE1, KCNJ14, KCNK5, KCNMB3, KCNS3, KIF2C, KIF4A, KLF11, KRT76, KRTAP1-3, LARP1, LENEP, LGR5, LIN7C, LOC63920, LOC728269, LOXL1, LRRC3B,
LY6G6E, LYZL6, LZTFL1, MIPEP, MPL, MPP1, MRPL46, MRPS35, MSRB2, MT1G, MUSK, MXD1, MXRA7, MYB, NCBP3, NDEL1, NDUFA3, NDUFB2, NDUFB7, NDUFC2, NEBL, NECAB3, NEDD9, NFU1, NGB,
NHERF2, NKX2-8, NMD3, NOP53, NRTN, NSD2, NSF, NUDT6, OPN3, OR1A1, OR3A3, P2RX1, PADI3, PALS1, PCDH17, PCDH8, PCDH9, PCDHGB5, PDCD2, PDK1, PDK3, PDZK1, PELI2, PERP, PEX13,
PFDN4, PFDN5, PHF20, PIGB, PITX1, PJA1, PLAAT3, PLAUR, PLD2, PLEKHA4, PMS2, PMS2P3, POLR1E, POLR2I, PORCN, PPA2, PPAN, PPIA, PPM1B, PPP2CA, PPP2R5E, PREP, PRIM1, PRR4, PSAT1,
PTBP3, PTHLH, PTK6, PTPRR, PUM2, PUS1, RAB23, RAP2A, RAP2C, RET, RIT2, RNASEH1, RNF19A, RNFT1, RP6-213H19.1, RPL10, RPL15, RPL31, RPLP0-LIKE, RPP38, RPS15, RPS28, RPS3, RPS9, S100A13,
S100A2, SCN3B, SDF2, SEC22A, SELENOT, SEMA3C, SEPHS1, SERF1B, SERPIND1, SFPQ, SFXN3, SGCG, SHPK, SIGLEC7, SLC14A2, SLC17A5, SLC22A17, SLC25A15, SLC28A1, SLC30A9, SLC38A2, SMARCA2, SOX11, SPAG4, SPNS1,
SPOCK1, SPTBN1, SQOR, SRPRB, ST13, STAG2, STAT5B, STEAP1, STK10, STMN3, SUPT3H, TAC3, TACR1, TACR3, TAF1, TBK1, TBXA2R, TCF15, TEX11, TEX14, TFAM, TGFBR1, THRC, TIMM8A, TM6SF1,
TMED9, TMPO, TNFRSF10B, TNKS, TNPO3, TNS3, TPH2, TPSD1, TREM2, TRIM31, TRIM8, TRPC5, TSEN34, TSGA10, TTC4, TUBGCP4, TULP2, UBE2E3, UBE2N, UGCG, UGGT1, UQCRFS1, USP1, USP4, UTP14A,
VAX2, VEGFA, VGLL1, VPS51, WAS, WIPF1, WNT3, XAGE1B, YTHDC1, ZNF148, ZNF16, ZNF214, ZNF223, ZNF224, ZNF274, ZNF85

Study: GSE21657
